Organism: Homo sapiens
Source: Enrichr library RNAseq Automatic GEO Signatures Human
Set type: genes differentially expressed between conditions of a GEO RNA-seq study

Up-regulated or higher (250):
GREM1, ROR2, CLPTM1L, SCIN, TCEANC, ZNF331, CUL4A, GDA, UBAC1, DNAJA4, JAG1, BRD9, HDAC4, NRG1, RTL10, ANKRD33B, PCBP1, BAX, PRSS21, EPAS1, OLFM1, BMP2, ELAC1, OSBPL10, ADM,
DUSP23, AADACP1, FERMT1, PPARGC1A, CENPBD1P, NSUN2, NPR3, CCDC68, PMP22, ALDH3A1, SPINK1, VWA5A, SEMA5A, OSBP2, MFHAS1, CBR1, ETS2, PIR, ITPR1, MMP17, PHLDA3, SLC7A11, CRTC3, OFD1, EDN1,
CHMP1B, SLC12A7, GSR, FTH1P10, LY6K, PIEZO2, TRIM16L, MYLK, CC2D2A, MFF, PALLD, HERC4, DIO2, AHRR, TSKU, PREP, C4orf46, CCN2, KIF13A, PHF20, PTGER3, CDYL2, SPATA18, KLF4, TIGD2,
LPCAT1, KRT7, CCN1, KCNH1, OPN3, NR2F1, MSANTD3, C5orf34, MN1, CALD1, SETDB2, NKD2, ANKRD30B, MTARC1, FADS3, PDK4, LPL, KCNK15, BEGAIN, PPP2R2B, SLC3A2, WIPF1, WNT5A, TRABD2A, RNF182,
APOBEC3H, TALDO1, TPM1, NXNL2, RAB9A, USP40, GCLC, ADAM12, FOSL2, MET, P2RY6, ST3GAL4, STC2, ACOT13, BACE2, SGK1, MACROH2A1, PCDH7, SSTR1, PDE2A, HTR1D, KRT80, TRIP13, EXOC3, NUPR1,
APOE, LIX1, MYOF, CLDN1, P2RX5, CPM, KLHDC1, ZBTB38, DOCK2, IRS1, TGFB2, RAB20, TNFAIP3, XXYLT1, MYO1B, BRI3, HRCT1, DSTN, RDH10, SIPA1L1, MKX, CD83, SLCO3A1, HSF2BP, HTRA3,
SLC25A43, FBXO43, UBASH3B, SULT1A1, BFSP1, TNS3, PRSS23, WIPI1, ADGRA3, HNRNPUL2, BASP1, PIK3C2B, TUBB, CYBB, PIM1, PID1, TXNDC15, ARPIN, DUSP4, RINL, PDE7B, SLC7A5, MYPN, FOXQ1, LIMCH1,
ABLIM2, ARL4A, TBC1D5, ALDH5A1, TRIO, AKR1C2, FAM43A, CPA4, FTH1, SPINK13, SHC2, XK, MRPS30, DGKD, ELL2, TM4SF20, ANTXR1, RXFP1, TM4SF1, WDR1, AVPI1, MGST1, SDHA, KIAA0319, VMP1,
TOR1A, IRS2, DBNDD2, PSG2, MEST, CDKN1B, CUTA, INPP5D, SPECC1, ANXA3, SH3BP4, FZD10, PGRMC2, EFEMP1, P3H2, GRAMD2B, PDCD6, NPC2, TSNAXIP1, DPYSL2, FAM114A1, CSRP1, AMOTL2, ACTB, MTMR10,
LONRF1, C5orf46, FGG, IGFN1, PARVA, ACTC1, GLP2R, CDKN1A, FZD8, CDV3, TCIM, CCDC24, SPINK6, PAIP1, TGIF1, NFE2L2, SCG2, EGFR, CXADRP3, FTH1P7, CD24, SLC16A6, CACNA1D, H2BC12L, FOXF2

Down-regulated or lower (250):
RBM33, ADAM11, SH3GL3, SLIT1, PREX2, ENTREP2, ENPP2, SAT1, HSP90AA2P, ZCCHC12, HIC2, CA8, P4HA3, MPP7, GDF7, VDR, SPRY1, CCND2, TRIB2, CDC25A, DDX3X, ESCO1, GALNT16, ARRDC4, LLGL2,
PFKFB4, AC009133.22, PRTG, AOC3, RFPL3S, GOLGA6L10, ZNF518B, TMEM100, POU3F2, EPHA8, CBY1, ADCYAP1R1, ARHGAP22, CPED1, FZD3, CDHR1, WDR12, EGR1, HYKK, SLC1A3, PNP, GPRIN3, WDR3, PRSS53, C11orf96,
CAMKV, FLT4, P2RY1, PLD1, JUN, DNMT3B, ELMOD1, RASL10A, CFH, DYRK2, SGK3, NR6A1, CACNB4, POLR3G, RP11-453E17.3, HSD17B6, TMEM178B, HSP90AA1, PDE1B, CDC6, KCNG1, DIS3, DHRS3, SLC22A31, LMO3,
MEF2C, ALKBH8, TEX15, OLIG2, GPD1L, ALDH8A1, B3GAT2, PLEKHA8P1, PHF21B, FAP, PAIP2B, GSDMB, ADORA2A, TPK1, CGN, PTPRZ1, ELOVL6, RAPGEF5, NOL4, GRB7, HBS1L, ERCC6L, RGS17, MC1R, TCEAL7,
AGPAT4, CSDE1, MIR9-1HG, CBLN1, NUFIP2, BEND4, PCDH18, PPP1CC, MYCL, ARHGAP19, MMP16, MAPK8IP3, DDX21, RP11-277P12.6, FOS, SPOCK3, PLS1, LIN28B, HSPA1B, PROS1, CTIF, IQGAP2, SAXO4, MAP2K6, BCL6B,
NELL2, KLRC2, ACTN2, HILPDA, PPAT, CCR7, PI15, BIRC7, SLC19A3, SLC25A20, RASA4, ZNF595, WDR48, PKIB, AAGAB, ID2, ELF3, HPGD, PI4KAP2, RAPGEF3, YOD1, GART, ADSS1, ADGRL1, HAUS6,
KLRC3, GPR50, PCDH9, TFDP2, SLC16A1, SLC24A4, ODC1, SLC6A15, DUSP9, DPYD, HYCC1, C11orf86, NOL11, GJA3, PRKAB2, ZNF256, ST8SIA4, KBTBD8, SERBP1, CCDC181, GAN, GUCA1B, TXNIP, AGAP9, EOLA1,
FHOD1, SNX5, TMEM120B, BCHE, TAF4B, TCP10L, MAFB, ANGPTL4, ZC3H15, TENT5C, GSTM3P1, CFD, SCUBE1, SLC29A2, SERTAD2, GDPD1, RP5-994D16.11, SOSTDC1, COL13A1, KCNC1, TENM1, NPTX2, CDK18, ESRRB, CCDC47,
ZNF850, PRKAR2B, SLIT2, SUSD4, PRPS1, ST6GALNAC5, TGFBR3, KCNJ8, OVGP1, GFOD1, TOP3B, RIPK2, ABCB1, GALNT13, PLIN2, HSP90AA6P, CHORDC1, COL9A3, FER1L4, NAA50, AMN1, ARG2, KCTD12, MYB, MAK,
BEX5, HPCAL4, RUNDC3B, DCT, KCNJ11, DEPP1, PLAG1, RAB3C, TMEM74, SLC10A7, SFI1, RARB, PPL, TMED5, SLC35F1, STUM, MYH15, GIPR, ZNF121, NKX1-2, RNF125, XXBAC-BCX105G6.12, ID4, AMD1, HMGB3

Gene list: Compound Blocks Hiv-1 Srsf10 GSE76947 1
Study: GSE76947
